Perturbed factor: ELF3 (DataSet_03_304)
Organism: Homo sapiens
Source: KnockTF
Method: differential expression after knockdown or knockout of a transcription factor or cofactor; direction is not given

Most changed genes, in the source's order (500):
MGMT, TRIML2, CFHR3, CFH, CNR1, NHEG1, ENPP2, COX7A1, TNFAIP6, TRIM58, THBS2, NPR3, NPTX2, CNRIP1, CRCT1, ANPEP, DPYSL3, FPR1, VCAN, FN1, NECTIN3, FAM24A, SPARC, CRIM1, CADM3,
SULF1, TWIST2, CSF3, FMOD, AR, CSGALNACT1, PSCA, SRGN, IFI27, HSD11B1, LCN2, MSMB, WNT5A, VSIG2, SHISA2, CXCR4, BMP7, SLCO2A1, GP2, BCAS1, GNG2, PDLIM3, SIX1, ZP1, GFPT2,
TBX21, ITGA10, FGD3, SPANXC, PSG3, SPINK1, CST6, ACOX2, ENTREP1, CD70, EVI2A, FBXL7, GPC6, CLDN1, PMP22, PSG1, THY1, NTSR1, VIM, TWIST1, SPOCK2, TDRD12, PSG8, TMEM204, ZPLD1,
RHOH, CPNE4, COLEC11, DOCK10, SERPING1, GLB1L2, GALNT14, SCG5, MT1IP, NEURL3, HHIPL2, MUC20, KLK4, SFTA2, SERPINE2, SMIM43, DCN, PSG6, SNORD114-3, CTTNBP2, GPRIN2, AKT3, PHACTR3, SULT1B1, CD1D,
NME5, RALGPS1, SNORD114-22, PSG5, VTCN1, CPZ, SERPINA5, SNORD114-26, PSG2, MX1, F2RL2, ROS1, MEF2C, ELF3, GGT5, CHP2, SNORD114-28, SOD3, KCNK2, HOXD8, ITGA4, SNORD114-21, HSPB8, SPANXA1, KRT23,
PLSCR4, CPPED1, SV2B, MTMR8, C1R, L1TD1, PTGFR, PTPN22, BARX1, CDH11, SHISA3, GKN1, NEFL, RIC3, RGS17, DACH2, C1S, APBA2, S100A8, TREM2, DLX5, GLT8D2, VGLL1, ENPP4, MAL,
SLC22A7, ENPP5, SLC16A5, PTPRR, GOLT1A, MOXD1, CMKLR1, IL6, COL18A1, GPR68, PGF, FA2H, MATN2, ARFGEF3, SNORD114-15, NCCRP1, BEX5, SNORD114-12, SLC6A14, LHX1, DNAH9, COL7A1, GRAMD1B, TNIP3, IGFBP4,
EVI2B, PDZK1, BCL10, TLR4, GAS1, ABCA6, PSAPL1, MAP1B, CMA1, CXCL6, GNG11, HBB, ZNF662, SNORD114-20, AEBP1, CXCL1, PID1, MCAM, KRT4, SNORD114-9, OLR1, NPW, SERPINB2, ID4, VILL,
FAP, ANKFN1, SAA4, MIR646HG, IL24, MCF2, CYP1A1, MAB21L2, VARS2, SYT17, RORC, KCTD8, UCN2, OCLN, TCF23, VEPH1, WIPF1, KIT, ZEB1, ACE2, HAS1, SNORD114-13, TMTC1, EDN2, ZEB2,
FBLL1, RTN1, C11orf86, MAN1A1, TNC, MEGF6, CCL2, KCNJ12, FAR2, SAA1, IRX2, KCNJ10, LAPTM5, TEK, HDAC9, PRR15L, PCDHA10, NLRP3, KPRP, HLA-DRA, MMP24, CACNG6, TMEM125, ADD2, PRRX2,
NLRP10, NUDT11, H4C7, TFF3, GREM1, GJA5, PCOLCE2, PRUNE2, LTBP1, LCE3D, SLC24A3, HS3ST3B1, SLC16A14, MRC2, TBX2, TET1, CA9, MACC1, SAA2, TMEM200A, SLC44A4, FST, ATF3, KLF8, ZNF469,
MAGED4B, MSX1, CXCL17, CELF4, OR5H1, PCSK1, NEFH, RUNX3, ACTC1, FAM138D, DOK7, PDK4, SGPP2, SERPINB4, EDN1, CLDN4, CHI3L2, ELOVL7, STK32B, ARMCX2, KCNK5, LTB, GABRP, ANKRD33B, SPIB,
ADAP2, TMT1A, ALDH2, COL22A1, SERPINB3, SIGLEC6, ITGB2, DNAJC6, RBP7, CD22, PHGR1, TAC4, PRR5L, SH2D2A, DSCR8, RRM2, ZNF43, TJP3, SAMSN1, GARIN4, COL23A1, ENPP1, PGCKA1, MYPN, LIPH,
ADGRF1, LY75, CPXCR1, LEMD1, CLDN3, LUM, VAV3, UBD, FOXG1, EMP3, INSC, MTRNR2L7, RCSD1, CYP27C1, GATA3, CPA4, ZNF479, CRYM, MMP10, PTPRB, ALDH1L2, CLDN5, ALOX5AP, PTGER2, PRDM8,
PAPPA, KCNJ6, NR2F1, EBI3, PLPPR3, SH3GL2, ENOX1, HRK, OR10AD1, OR7C2, MEG8, AZU1, AASS, SUSD5, MRGPRX1, WNK2, SLC38A5, ITGB3, FOLR3, ARHGAP26, LTBP2, NUP210, HLA-DRB6, IGFBP3, TMPRSS11B,
ANKRD34A, EDAR, ABAT, DEFB105B, KLHDC9, TTC9, FBXL16, SIM2, SLC1A1, RPL13AP17, CES1P2, RET, CCDC160, COL5A1, UPK2, LGALS9C, SULT1E1, NR1H4, ACOXL, KLK7, CAV3, SCGB2A1, IFNA22P, KCNJ18, MESP1,
BLID, TRIM31, FBXO32, DYDC2, FOXA2, OVOL1, EPB41L1, CYP1B1, ZNF843, ADAMTS14, FBN1, RSPH1, DBNDD1, TNFAIP2, APOL4, ADGRV1, CFHR4, AMPH, CCNJL, PPP2R2B, CDH18, TMPRSS2, TOX2, APOBEC3G, ESPN,
MGAT3, LYPD6B, SNORD114-23, FBP1, ANXA6, SHC3, PHYHIP, RIMBP3, DSTNP2, KCNIP3, NNMT, DAGLA, CD24, NAV1, SH2D1B, MMP27, PLA2G10, TREM1, IHH, LOXL4, NFE2, RSAD2, OR10G9, TMC4, ENO2,
ADAMTS10, GPR15LG, TMSB15A, FKBP7, ENTPD8, LOC644189, PHYHD1, CDH2, SLIT3, ITPRIPL1, FAM149A, FCHO1, PI3, ADPRH, KRT1, MMP2, DMBT1, SLC22A4, GCNT3, ZNF582, MEX3B, DPP4, AGR2, SLC47A1, SLC15A1,
GPHA2, SLC39A8, C10orf90, SLC15A2, SNORD114-11, NEU2, DSCAML1, NFATC4, KRT80, THEM5, ECM1, ABHD12B, FIBIN, FAM78A, NKG7, C1QL1, FLG, CLEC14A, CLCA4, SNCA, RGL1, CELF2, NOX5, SLITRK6, ROR2
